Set: Bexarotene_SW 1088
Species: Homo sapiens
Database: Harmonizome dataset Tahoe Therapeutics Tahoe 100M Perturbation Atlas
Description: Bexarotene perturbation in SW 1088 cell line (Tahoe Therapeutics)
Set type: drug perturbation
Association: gene-drug perturbation associations by differential expression of gene following drug perturbation
Measurement: gene expression by RNA-seq

Increased expression (100):
TRA2A, PDE4D, NKD1, ESYT2, ELL2, UACA, SEC22A, ERRFI1, AREG, PRELID2, SETD5, AKAP12, WDFY2, AKAP9, RAB1A, ABCA1, TNKS, TM4SF1, COG6, IGF2BP3, TPD52, NEDD4L, NOP58, RNF19A, COPA,
MMAB, SBF2, NAA50, SOS1, FOXO3, PHC3, FAM13A, SLC2A3, UAP1, SDC4, PDSS2, HUWE1, AP3S1, SLC35F5, ROBO2, EIF4B, AVL9, STK4, UBA6, YTHDC1, FAM107B, GPHN, ACSL3, P4HA1, ELP2,
GPR107, OSBPL9, LRBA, THOC1, NUFIP2, PDIA5, RNF121, CNOT2, DSCAM, BDP1, TBC1D23, TFG, EEF1A1, RAP1B, POM121C, ARRDC3, HNRNPDL, RORA, ZCCHC7, KDM1A, USP53, PRKRIP1, CKAP5, FIP1L1, GCC2,
CBFA2T2, TBC1D22A, LCMT1, EIF2S3, COLEC11, SUCO, SNX27, BTAF1, U2SURP, NGLY1, TMEM39A, PCM1, BACE2, ATP2B1, ARHGAP26, ARPC1A, SRP54, ZNHIT6, CCNL1, PTBP2, NUP54, AKAP13, FNIP1, MATR3, SMC5

Decreased expression (100):
COL6A3 IGFBP3 FN1 TGFBI TIMP3 HLA-B TMSB10 COL1A1 SPARC COL1A2 HSP90B1 VIM SERPINE1 CD44 POTEF B2M MAP1B ZC3HAV1 GAPDH PRSS23 CDH13 ENO1 LOX MT2A F3
COL5A1 PSD3 COL6A1 HLA-C GLIS3 HYCC1 CALD1 ANXA2 CALU SERPINE2 TFPI CXCL8 EGFR TPM4 COL6A2 CDK6 EXT1 IGFBP7 ACTG1 TPM1 SEMA5A VCL PGK1 TNS3 LOXL2
GLG1 VEGFC HLA-A HMGA2 LDHA HIPK2 ABL2 ITGA3 TPT1 MYH9 CALR CAVIN1 PLOD2 SEPTIN7 NUCKS1 DPYD ITGA5 NAV1 TMEM158 ANKRD11 S100A10 COL5A2 AHNAK FBXL7 DKK3
PDIA4 PDIA3 GRB10 MARCKS TNNC1 ASPH RRBP1 HIP1 DLG1 FTL EXOC4 MYOF CA12 COL3A1 P4HA2 RASAL2 CAV1 CALM1 LPP TMED9 SPAG9 ZNF395 EGR1 AGAP1 TAX1BP1
